Organism: Homo sapiens
Source: Enrichr library Kinase Perturbations from GEO
Set type: genes differentially expressed after knockdown, knockout, mutation or overexpression of the named gene
Resource: http://www.ncbi.nlm.nih.gov/geo/

Up-regulated or higher (300):
ABCF1, ACADS, ACOX1, ADAM33, AKAP6, ALDH16A1, AMY2B, ANKRD39, ANKS3, ANKZF1, ARL2, ARL6IP4, ASB1, ASPA, ASXL2, ATG10, ATG7, ATP6V1G1, ATPAF2, ATXN2L, AVEN, AZI2, B3GALT5, B9D2, BCAP31,
BIN3, BTBD6, C19orf44, C1RL, CACNA1A, CACNB4, CCDC180, CCDC59, CCM2L, CCN1, CD200, CDC37, CDC50B, CEP112, CEP44, CFAP68, CHD1, CHD4, CHST15, CLCNKA, CLDN3, CLTB, COG1, COX18, CPEB2,
CPSF6, CSTF1, CYB561D1, DCP1B, DDX47, DEPTOR, DHRS13, DICER1, DIO3, DIS3L2, DNAJC4, DPP4, DRC8, DSG4, DUS3L, DUSP18, DXO, DYNC2I1, DZIP1L, ECHDC2, EHMT1, EIF3J, EIF4E2, ELOA, ELP5,
ENKUR, ENPEP, ENTPD5, EPHA3, EXOSC10, EXOSC4, FBXL14, FBXO21, FBXO33, FBXW8, FCER2, FGD6, FGF10, FGR, FLYWCH1, FMO2, FUBP1, GBA2, GCFC2, GCGR, GEMIN7, GET4, GFOD1, GGA1, GNB1L,
GNB5, GNE, GNG8, GNPAT, GORAB, GPR108, GPR146, GPS2, GRIN2C, H2AC25, HABP4, HAUS6, HDDC2, HGS, HID1, HIF3A, HIRA, HMBS, HOOK2, HSD11B1, HSPBP1, IGF1R, IGF2BP2, IL22RA1, IMMP2L,
INCA1, INTS15, IRAK1, KANSL3, KBTBD3, KCNJ15, KCNK2, KLC4, KLHL15, KLHL2, LAMC2, LARGE1, LIPE, LOC102288414, LRRC14, LRRC3B, LSG1, LTA, LY6H, MAP10, MAP3K4, MBD3, MED1, MED13L, MED8,
MEMO1, MGAT5, MICU1, MOB4, MPG, MRAP, MRGBP, MRNIP, MRPL39, MSRA, MTBP, MTERF4, MTHFD1, MTMR14, MTNAP1, MTOR, MTSS1, MYH10, MYZAP, NAA25, NBR1, NDUFAF3, NEGR1, NFX1, NKD2,
NLE1, NOSIP, NPRL3, NR1H2, NRG4, NUBP2, NUDCD3, ODF1, PADI2, PALS2, PBX3, PCDHB14, PCK1, PDGFRL, PEX13, PFKFB2, PHF7, PIPOX, PLA2G12B, PMM1, PMM2, POR, PPAN, PPIL2, PPP1R13B,
PRDM4, PRKD1, PSMD5, PSME2, PWP1, RAB43, RAVER2, RBM39, REPIN1, RLIM, RMND5B, RNF185, RNF214, RPA2, RPF1, SAP130, SARS1, SCAMP3, SCAP, SCARB2, SEC22C, SGTA, SGTB, SH2B1, SHD,
SIMC1, SIRT5, SLC12A6, SLC25A46, SLC30A1, SLC35E4, SLC38A10, SLC6A4, SLC6A9, SLIT3, SLU7, SMARCA4, SNF8, SORBS3, SOX2, SPIRE1, SPOCK3, STEAP4, STK25, STRN4, STYXL1, SVOPL, SYNCRIP, TADA2A, TANGO2,
TASP1, TEX2, TFB2M, TFPT, TGFBRAP1, TMEM126B, TMEM81, TMT1B, TNFRSF4, TNIP2, TOM1, TPP2, TRABD, TRAF6, TRIL, TRIM16, TRMT10A, TSFM, TSR3, TUT1, TXNL4A, TYW2, UBOX5, UBR7, UCK1,
UPK1A, URGCP, VPS45, WDR45, WEE1, WFDC2, WHR1, XAB2, XPNPEP1, YJU2B, ZBTB24, ZCCHC3, ZCCHC9, ZFAND2A, ZHX3, ZNF18, ZNF496, ZNF513, ZNF717, ZNF771, ZNF865, ZNHIT2, ZSWIM1, ZSWIM5, ZXDC

Down-regulated or lower (300):
TPCN2 ACO1 RFWD3 DDX39A MON1A ZNF629 CLBA1 G6PD RNF25 GPR137B NCAPD2 AHI1 ZC4H2 TEAD2 FZD2 PDZD11 SLC25A14 TIA1 TMEM39A INTS13 TNFAIP3 ATF7 NXPE2 CARM1 PLOD2
C1orf35 BIRC3 SLC19A1 SLC52A2 PHF6 ABHD18 SMOX METTL23 TSPAN6 CRYBA4 GPC6 ZSWIM4 FHDC1 GEMIN4 MBD4 PDZD8 TMEM132A ARHGEF25 NR4A2 DAAM1 TLCD5 MLX STAT5A RINL NME7
HELZ2 ASTE1 OAS1 KDELR1 SLC12A9 ZCCHC14 LYPLAL1 ZFAND1 ABAT ADAMTS4 TMTC4 VPS37B IFT56 PRND PCMTD1 TBX3 SNAPC1 HOXB2 SMO CDS1 ANKRD13D RRM1 TCTN3 SLURP1 SWT1
TRIM59 TMEM237 ZNF275 BRD8 PAQR7 MYEF2 TCFL5 GNG7 SMAD6 TOP1 FZD6 CAST AP5Z1 EML4 TMEM176A CMTR2 TOR2A DCSTAMP ZFYVE27 DNER AK8 ALG2 PYCR3 SLITRK5 SPHKAP
NUP133 SMCHD1 TRMT2B TREM1 TMED8 PHACTR1 ZNF566 NMRAL1 ABCC3 VDR GSG1 ZC3H11A NCAPG2 RAPGEFL1 EPS8L2 SDC1 CNN2 JPT2 POLG CSF3R TMEM268 LMNB1 ARFGAP1 NLN SEPTIN3
RHOD ATXN3 CFI GTF2F1 AVPR1A TMEM47 ARHGAP4 FOXN2 TAF5L HEBP2 PDIA5 BEND6 HOXB3 RBM6 PEX5L GSAP DOLPP1 CASKIN2 CTDSPL2 SLC7A8 APLNR DIPK1B BCOR UIMC1 LTA4H
WNT5A CSPG4 RALA ADAM10 BCL2 CYP2S1 TMX1 PRPF38B ZNF207 RNF111 MELTF GPR37L1 XPO4 NDE1 TLCD3A PIK3C2A NECTIN2 KIAA2013 RMDN3 LIG1 STX1A CHST2 RABIF C2orf80 SCARF1
CCL5 RUNX1T1 ARL4C SHTN1 TRMT1 CBX3 APBB3 PIGT MARF1 ARHGAP15 PGGHG MED6 NHSL1 PIK3C2G C18orf54 GRPEL2 C11orf58 CCDC120 RTTN FRK SLC25A32 F11R TRPV4 CLCF1 CHAF1B
FERRY3 ETV3 FGFR2 ZSCAN21 NIPAL2 MON1B KAT5 GSDMC IL11 FPGS ADD1 DCLK1 CDH11 CDCA7 RSPH9 GTPBP8 RBSN TIMELESS SRPX COL28A1 BCLAF3 DTYMK RNF41 COLGALT2 MAPK3
NFKBIE GPAA1 PRMT8 PAFAH1B3 UPF3B GRIPAP1 CDCA3 DIAPH3 SLC2A8 SS18L1 BTG3 NABP1 MAD2L1 UPP1 ECM2 DMTF1 TCAF2 RDH11 SACK1F RBM12B SLC29A3 MATK MINAR2 RARG ING2
KCNK5 ZNF616 RAP2A RGS1 ARNT COL14A1 IRF9 ABCG1 ZNF202 INTS5 PRR7 RCBTB2 HIC1 GMCL1 PRMT9 PTPN9 BAX SETDB1 GNG2 PSIP1 STAT2 RAMP3 SLC12A7 SNTB2 SMPD3
KHDRBS1 PLSCR1 CHN2 IFT38 SIM2 ATG9B MCM5 RNASEH1 DNASE2B KCTD5 FAM219B COL27A1 RAB36 RPS6KB1 BCL2L11 HMGXB4 TCF7L2 RNF2 AHRR AMDHD2 WRAP73 NPFFR2 INKA1 XXYLT1 FUT4

Set: PRKACA_knockout_266_GSE20984
Study: GSE20984
